# HNRNPA1L2

Organism: Homo sapiens
Source: CM4AI KOLF21J CRISPRi Gene Perturbation Atlas, Harmonizome

Up-regulated genes (202):
ABCA9, ABCC12, ACSM2A, ACVRL1, ADAM7, ADAMTSL2, ADGRG3, ADORA3, ADRA2A, AHCY, ALDH3B2, ALDH8A1, ALOX5AP, ANGPTL3, ANXA8, AQP1, AQP8, ASCL3, ATP13A5, B4GALNT1, BARHL2, BDKRB1, BIRC3, C6orf118, C7orf78,
CACNA1S, CAPSL, CBX2, CCDC154, CCDC177, CCDC196, CCDC50, CCN3, CCR3, CCR4, CD163L1, CD1D, CD209, CD22, CD226, CFAP36, CHIA, CHRD, CHRNB4, CLCNKB, CLEC18B, CLEC4D, COL17A1, COX6A2, CX3CL1,
DCST2, DDX53, DEFB108B, DIRAS3, DLL4, DMPK, DNAAF6, DPEP2, EDDM3A, EGR3, EPS8L3, ERFL, ESYT1, FAM120AOS, FAM228A, FANK1, FOLR3, GCNA, GDF10, GEMIN4, GJA3, GJA9, GLRB, GOLT1B, GPR179,
GPR37L1, GPX5, GREP1, GRIN1, H2BW2, HBM, HIGD2A, HMGB4, HMX3, HPGDS, HS3ST6, HSPB7, IHO1, IL17D, IL17REL, IL1R2, INHBB, INSRR, IRX1, ITGAX, ITGB7, IZUMO3, JCHAIN, KCNQ4, KIF4B,
LAIR2, LOC124903372, LYVE1, MAG, MAMLD1, MAP1LC3C, MEIG1, MEIS1, MFSD11, MLC1, MMP10, MR1, MS4A12, MS4A13, MS4A4A, MTMR7, MYOZ2, NCOA1, NR0B1, NRGN, NUTM2F, OR6J1, ORM2, OTP, OTULINL,
P2RX2, P2RY4, PAX2, PAX3, PCDHA3, PCDHA8, PCDHB6, PCGF5, PCMTD1, PDF, PGC, PKHD1L1, PLEKHM1, PPP1R14C, PRDM1, PRELP, PRM1, PRSS33, PRUNE2, PSG1, PTGS2, RANBP3, RECQL5, RFTN1, RGS10,
RGS3, RHCE, RIMS3, RNASE6, RSPH4A, SCN10A, SDR16C5, SELE, SGPP2, SKOR1, SLC13A1, SLC25A2, SLC34A1, SLC38A2, SLC52A1, SLC5A7, SMARCC2, SMIM45, SORBS2, SPAM1, SPINK6, SPMAP2L, SSC4D, SYCP2, TMCC1,
TMEM100, TMEM184A, TMEM54, TMPRSS15, TNFSF8, TNNT1, TREML1, TRH, TRIM29, TRIM38, TSLIG3C, TSPAN8, TTLL8, TUBA3E, TXNDC11, TYR, UCP1, UMOD, VTN, WFIKKN1, YIPF7, ZACN, ZBED6, ZBTB26, ZC2HC1B,
ZIM2, ZNF451
